Organism: Homo sapiens
Source: Enrichr library LINCS L1000 Chem Pert
Set type: genes differentially expressed after treatment with a drug or compound
Resource: https://clue.io/

Up-regulated or higher (82):
ABL1, ACBD3, ADH5, APEH, APOE, ARHGAP28, ARID5A, ASB4, ASCL1, ASMT, ASRGL1, ATP6V0E1, BABAM2, BATF, BUB1, C14orf93, C2CD5, C5, CA12, CACYBP, CBFA2T2, CCL18, CCL25, CD55, CEP85,
CHRDL1, CIZ1, CLCN7, CLTA, CNOT3, CNOT8, DBP, DSG2, EDA, EDA2R, EGFR, EP400, ERC2, ERG28, FOXG1, FUT9, GPR12, GRID2, IFI44L, IFT81, JUN, KRT10, MIA2, MKNK1, MNAT1,
NAXD, NOTCH1, PGM1, PLP1, PLSCR2, PLXDC1, PLXNA1, PLXNB1, PODXL, RBM15B, RETREG2, RFPL2, RGS5, RNASEH2A, RPL18, SERPINB3, SIKE1, SLC22A1, SLC29A1, SLC30A10, SLC38A6, SLC3A2, SOD2, SOX11, SPINK2,
SPPL2B, SQLE, SRC, SSTR3, TRIM13, WNT7A, WSB2

Down-regulated or lower (4):
DPY19L2P2, GMFB, MARF1, MPP3

Set: CPC019 VCAP 6H-BRD-K51556300-10.0
